LJP006 SKBR3 24H-sirolimus-10
Homo sapiens, Enrichr library LINCS L1000 Chem Pert

Set type: genes differentially expressed after treatment with a drug or compound
Resource: https://clue.io/

Up-regulated or higher (61):
ABCC3 ABCG1 ADIRF AGR2 AKR1C1 AKR1C2 AKR1C3 ALDH3A1 CANT1 CBR3 CD14 CD163 CD55 CD99 CEACAM6 CLU CRISP3 CST1 EEF1A2 EGF EIF3D F13A1 FZD6 GAB2 GATA3
GLRX GPATCH8 GSE1 H1-0 HMOX1 ID2 ITGB5 KYNU LAMP2 LXN MAP7 ME1 MVP MXI1 MYO6 NQO1 NRCAM PAPSS2 PLAGL1 PPL QPCT REEP5 S100A11 S100A7 S100P
SERPINB1 SLC35A3 SQSTM1 TBC1D9 TFPI TXN TXNRD1 UCHL1 WNT5A YBX3 YPEL5

Down-regulated or lower (75):
- MYBL2 (MYB proto-oncogene like 2)
- CIT (citron rho-interacting serine/threonine kinase)
- DNAJC9 (DnaJ heat shock protein family (Hsp40) member C9)
- CCL2 (C-C motif chemokine ligand 2)
- DLGAP5 (DLG associated protein 5)
- DCK (deoxycytidine kinase)
- YKT6 (YKT6 vesicular SNARE protein)
- BCHE (butyrylcholinesterase)
- EGR1 (early growth response 1)
- PTGDS (prostaglandin D2 synthase)
- INSIG1 (insulin induced gene 1)
- NREP (neuronal regeneration related protein)
- GPR88 (G protein-coupled receptor 88)
- CDC20 (cell division cycle 20)
- SLPI (secretory leukocyte peptidase inhibitor)
- GBP1 (guanylate binding protein 1)
- COL3A1 (collagen type III alpha 1 chain)
- CCNF (cyclin F)
- IGKV1-5 (immunoglobulin kappa variable 1-5)
- RFC5 (replication factor C subunit 5)
- LMO4 (LIM domain only 4)
- PLK1 (polo like kinase 1)
- POLE2 (DNA polymerase epsilon 2, accessory subunit)
- CRELD2 (CRELD disulfide isomerase 2)
- PBK (PDZ binding kinase)
- A2M (alpha-2-macroglobulin)
- TMEM97 (transmembrane protein 97)
- ACTG2 (actin gamma 2, smooth muscle)
- PEG10 (paternally expressed 10)
- ITGA4 (integrin subunit alpha 4)
- GABRP (gamma-aminobutyric acid type A receptor subunit pi)
- PTTG1 (PTTG1 regulator of sister chromatid separation, securin)
- ANP32E (acidic nuclear phosphoprotein 32 family member E)
- CDKN3 (cyclin dependent kinase inhibitor 3)
- PRKCB (protein kinase C beta)
- RBP1 (retinol binding protein 1)
- MS4A1 (membrane spanning 4-domains A1)
- CKS2 (CDC28 protein kinase regulatory subunit 2)
- IGL (immunoglobulin lambda locus)
- CDK1 (cyclin dependent kinase 1)
- PLAC8 (placenta associated 8)
- IL1RN (interleukin 1 receptor antagonist)
- CA2 (carbonic anhydrase 2)
- SLC1A4 (solute carrier family 1 member 4)
- CCNB1 (cyclin B1)
- SERPINA7 (serpin family A member 7)
- BIRC5 (baculoviral IAP repeat containing 5)
- EBP (EBP cholestenol delta-isomerase)
- MELK (maternal embryonic leucine zipper kinase)
- CCL20 (C-C motif chemokine ligand 20)
- LUM (lumican)
- TPSB2 (tryptase beta 2)
- MKI67 (marker of proliferation Ki-67)
- IL32 (interleukin 32)
- SORL1 (sortilin related receptor 1)
- POU2AF1 (POU class 2 homeobox associating factor 1)
- CRABP1 (cellular retinoic acid binding protein 1)
- HSD17B6 (hydroxysteroid 17-beta dehydrogenase 6)
- KRT15 (keratin 15)
- MYBL1 (MYB proto-oncogene like 1)
- IGKC (immunoglobulin kappa constant)
- BUB1 (BUB1 mitotic checkpoint serine/threonine kinase)
- ZWINT (ZW10 interacting kinetochore protein)
- FGFR2 (fibroblast growth factor receptor 2)
- LYZ (lysozyme)
- RGCC (regulator of cell cycle)
- CXCL1 (C-X-C motif chemokine ligand 1)
- KRT14 (keratin 14)
- RCAN1 (regulator of calcineurin 1)
- TPX2 (TPX2 microtubule nucleation factor)
- DCXR (dicarbonyl and L-xylulose reductase)
- ABAT (4-aminobutyrate aminotransferase)
- JCHAIN (joining chain of multimeric IgA and IgM)
- PHGDH (phosphoglycerate dehydrogenase)
- CHEK2 (checkpoint kinase 2)
